BB-21-XL84_0.01uM
Homo sapiens, Harmonizome dataset NIBR DRUG-seq U2OS MoA Box Gene Expression Profiles

Dose=0.01uM, KB-130015, Antithyroid Drugs targeting CHRM2, THRA (Novartis, 9872203)

Link: https://pubchem.ncbi.nlm.nih.gov/compound/9872203
Set type: drug perturbation
Association: gene-drug perturbation associations by differential expression of gene following drug perturbation
Measurement: gene expression by RNA-seq

Increased expression (6):
- SEMA4A (semaphorin 4A)
- ROMO1 (reactive oxygen species modulator 1)
- BLVRB (biliverdin reductase B)
- RPLP2 (ribosomal protein lateral stalk subunit P2)
- GOLGA7B (golgin A7 family member B)
- ELOB (elongin B)

Decreased expression (1):
L1CAM
